# SGPL1

Organism: Homo sapiens
Source: Harmonizome dataset LINCS L1000 CMAP CRISPR Knockout Consensus Signatures
Set type: gene perturbation
Association: gene-gene associations by differential expression of gene A following perturbation of gene B
Measurement: gene expression by L1000 assay

sphingosine-1-phosphate lyase 1.  (NCBI Entrez Gene Database, 8879)

Increased expression (250):
PCNA PEG3 PTPRN2 SELENOP SIRT3 C7 CITED2 NFKBIE SNAP25 TCF21 LAMP5 AOC1 EREG CHGB FOXF1 RPA3 ALOX5AP FKBP1B SDC2 PCP4 PDGFD TMEM176B CKS2 HBD PPP1R13B
WT1 NFATC3 SCG5 PCLAF TUBB2A TYMS IFITM1 LGALS3 TLCD3A PHLDA1 ADGRL2 CTSC GATM CLDN10 NDP AGR2 ACAA2 PUDP OLFM1 MATN2 ZNF589 CPE TPBG NR2F2 HNMT
AREG ENPP2 TBX2 GALNT6 GLIPR1 CA2 KLHDC8A PPP1R16B ZBED2 TOX TMEM176A MRPL19 IFI44L B3GNT2 ELOC PRDX2 BLTP2 REEP5 LGALS1 ATP8A1 BST2 LITAF FAXDC2 RTN2 PLAT
H2BC5 THY1 ITPR1 GSTT1 GATA6 GALNT12 H2BC12 ABCB1 BDH2 SLC4A1 RASA4 ADH5 RNASE1 HSPA8 ZMIZ1 ANK2 SYT1 ATP5MJ MEIS1 GINS2 NEFM IRF8 CTNNAL1 LSP1 TLE4
ASRGL1 PHYH ADCY3 COLEC11 CGA AHSP TACC1 DACH1 LEFTY1 RESF1 MYL6B SDF2 SNRPD1 IFIT3 SST IL17RB GLUL NPIPB3 SPINK2 GRK5 SAP30 GOLT1B SLC38A1 HPRT1 GREB1
GUCY2C TP53I3 ARID4A MGLL H2AC6 CCNA1 IGFBP6 MEN1 TTC39A PRNP CAPG COL1A2 PHACTR2 ENG DIRAS3 TIMM22 NDRG1 ANXA3 NANOG CA11 SPATS2L NPR3 YME1L1 PHB1 FADD
ABHD17B PARM1 CSNK1A1 ITGB1BP1 REC8 MYCN JPT1 TRAM1 CDH11 XK MT1E CDA SLC35G2 TPM4 SLC35E1 ALAS2 NR2F1 NDUFA3 PNMA1 ENC1 NELL1 ZNF226 SKAP2 SFRP4 DSE
TMEM126B PFKP TSPAN5 SPIN1 ZNF665 IFITM2 ISG15 DHRS3 SCARA3 ZMAT4 COMMD10 CSRP1 LSM7 KCTD12 EPHB2 MYRF OASL CALB1 PDZK1IP1 NPY CARHSP1 IL10RB SPP1 GAB2 NDUFV2
LRRC17 CDH17 SGPP1 STK17A DIXDC1 RPIA CARD10 CHIT1 HLA-F-AS1 POLE2 MAP7 FGL2 TIMM9 SDHD SLC5A6 ITGB2 ETS1 IL2RB MMP12 PTGIS TOX3 CLIC1 CCL4 OGN RGS5
CDC42EP3 MRPL17 IFIT1 LPXN SLC16A1 PPP2R3C OXA1L NDUFS4 RBFOX1 CDS1 CCNB1IP1 CDS2 RAB8B FGD6 UPP1 OAT ATP5MC3 TIMM13 INAVA ARL4A DMTF1 PNMA2 NR1H2 RHOBTB1 GBP2

Decreased expression (249):
CHP1, PRAME, AQP3, IRS2, COL11A1, JCHAIN, GNAS, EIF5A, SLC1A1, AEBP1, MMP7, TDO2, MAGEA3, LEF1, RB1, MMP11, MAGEA4, ADI1, GREM1, MYH10, CXADR, MAGEA12, KRT5, POU2AF1, NNMT,
SPOCK1, EGFL6, TACSTD2, ARHGAP29, SDC1, KRT13, ALOX5, ADGRG6, RAI14, TSPAN13, RIPK4, CALML3, KRT15, SLPI, THBS2, SELL, FASN, LUM, DNAJA3, DCT, NIBAN1, QPCT, TIMP3, ZMYM2, DEPP1,
NRN1, LAMC1, SPINT2, POSTN, TFAP2C, CSRP2, LARP4, SRPX, MID1, IGFBP2, PTPRZ1, ANOS1, WNT5A, RNH1, F12, MIA, NID1, MAGEA1, MORC4, TKTL1, MFAP2, C3, PLS3, NELL2, NUAK1,
DCHS1, LCN2, SEMA5A, MOXD1, FKBP11, DCLK1, SHC1, FBLN1, FBLN2, MXRA5, FXYD3, UGT2B4, MSLN, ZIC1, NEBL, TPST2, HEY1, SERPINF1, WIF1, RETREG1, PACSIN2, IGSF3, PURA, RADX, CALML5,
SFTPD, INTS6, PRR7, AMDHD2, CKAP4, ELF3, COBLL1, MAL, S100A8, CYB5R3, TWIST1, RGS1, CCNF, ELOVL5, NPTX2, CXCL1, ZC3H13, RUBCNL, SPAG6, HMGCS1, SCGB1A1, GANAB, LRP4, CTSK, TFPI2,
LAMP3, SVIL, TBC1D31, SYNE3, CNPY3, CNN3, EHBP1, PWP1, ASPN, ARNT2, RIPOR2, SS18L1, CD55, HSPG2, LAMA4, MSRB1, TULP4, PMP22, ERAP1, FAM111A, BAZ1A, ABHD4, MTCL1, SLC22A1, MCCC2,
PPL, RUNX1, APOBEC3B, TNFRSF17, RHOB, PERP, TPD52L1, SOX11, MEF2C, ZNF395, ALDH3A1, CDCP1, OSBPL11, TGFA, EMP2, TSPO, SLC38A4, NXN, CFH, IRAK3, NR0B1, ENAH, TGFBI, SCUBE2, SULT2A1,
CES1, CSTA, TRIM29, NID2, SERTAD2, ADH1B, DIPK1A, TYRP1, LRRC15, AZGP1, FGG, CLGN, ME1, SORD, BEX4, COMT, KANK1, RNF128, EIF3J, ADD3, DSP, ROBO1, CYP3A7, RABGAP1L, ALDH4A1,
PITX2, CEMIP, KLF11, MZB1, PPP2R5A, CLCA2, MACF1, ITPR3, TDG, PTPRK, MOCOS, CASP10, LIMS1, CTAG2, LTF, VTN, RUNX3, LPAR6, AKR1D1, SORBS1, ETV5, PLEKHA5, TM4SF4, C9, UBL3,
YBX3, APBA2, TP63, PLTP, IGFBP4, SLC25A1, ASAP2, SERPINB3, DCN, COL9A2, LDLRAD4, LOC730101, SLC19A2, SLC25A14, ECM1, MMP16, PLXNA1, HABP2, WDR3, LMCD1, CRISPLD2, IL6, STEAP1, TWF1

Link: https://ncbi.nlm.nih.gov/gene/8879
